Set: Rna-Sequencing Hepatocyte Specific Abca1 GSE96093 1
Species: Mus musculus
Database: Enrichr library RNAseq Automatic GEO Signatures Mouse
Study: GSE96093
Set type: genes differentially expressed between conditions of a GEO RNA-seq study

Up-regulated or higher (250):
Apoc2, Rab9b, Map3k6, Anapc5, Slc7a2, Cd207, Atl2, Gm17971, Zfp641, Pfas, Glrx, Klf15, Fbxo31, Pim3, Chd9, Tomm40, BC024139, Trem2, Arg1, Tedc2, Adamtsl2, Lancl1, Pfkfb2, Zfp653, Sdc4,
Pxmp2, Isoc2b, Acer2, Tbc1d4, Foxo1, Hint2, Gdpd3, Cd200r3, AA986860, Sorbs3, Cep85, Tmem87b, AC149090.1, Usp2, Upp2, Mt1, Eaf2, Cebpd, Slc38a2, Hspa2, Gadd45g, Pcdh11x, Blm, Alkbh3, Myom3,
Scara5, Herpud1, Fam107a, Zdhhc12, GM28048, Slc38a4, Bhmt2, Rprd1a, Ddit4, Trp53inp1, Fmo5, Inhbb, 4833420G17Rik, Tmem50a, Arl4d, Ciart, Tat, Adarb1, Hmcn2, Prodh, Prob1, Ptp4a1, Coq7, Etnk2, Adrb3,
Vmn1r-ps128, Miip, Dynlt1b, Ldb1, Slc25a28, Sfi1, Gm10167, Gm10221, Chrm1, Rps13-ps1, E030018B13Rik, Mfsd2a, Atp5po, Smim19, Eif4ebp3, Ankrd23, Cfap100, Acmsd, Ahcyl, Fh1, Gm6161, Fkbp5, AC152063.15, Arhgef26, Ankrd33b,
Gsdmcl2, Trp53bp2, Lrtm2, Shld1, Gsto1, Stub1, Gm14434, Cdip1, Ctcfl, Shb, Hdc, Hif3a, C1qbp, Pah, Nrbp2, Got1, Nucks1, Gja4, Sfxn2, Chchd2l2, Slc10a6, Mylk4, Dcaf4, Gfra1, Gm15502,
Il6ra, Rhbdd2, Lpin1, Rap1gap, Parp4, Zfp1009, Tbc1d19, Ddi2, Slc15a4, Tnfrsf1b, Tpte, Sec23ip, Gm28437, Sesn2, Adss1, Smpd2, Glt1d1, Dap, Rps12, Pfkfb3, Tcim, Cbx4, Evc, Slc43a1, Cul9,
Sdhb, Mafb, Gm43587, Gusb, Gabre, Map1lc3b, Sds, H2bc13, Tmem9, Phf24, Ppargc1a, Gtpbp4-ps1, Carmil1, Tent5c, Dctn3, Pdlim1, Slc25a51, Fes, Wfdc2, Gm12795, Slc35d2, Cdk10, AI606181, Ip6k2, St3gal5,
Ahcy, Ell2, Bhmt, Mt2, Lpl, Rrm2, Trmt112-ps2, Rhobtb1, Cirbp, Gvin-ps3, Dctpp1, Sra1, Pptc7, Psmd9, Zbtb16, Gm7336, Rgs5, Irf2bp2, Rab4a, Eva1c, Gpt, Lurap1l, Pck1, Slc37a4, Cebpb,
Syde2, Coq10b, Lmod2, Por, Il1r1, Aopep, Fam53b, Crcp, Gspt2, Mtss1, Gin1, Snrnp70, Igkv10-96, Gm826, Phkg2, Spring1, Fgfr1, Pisd-ps1, Gpt2, Cdo1, Fbp1, Chic2, Abcd4, Nnmt, Kynu,
Ppcdc, Cntrl, Slc41a3, Gpcpd1, Fbxo44, Noct, Dnhd1, Shld2, Fibp, Asl, Cpeb2, Ppfia2, AIM1, C9orf72, Ggnbp1, Hpd, Ca14, Hspd1-ps4, Tbc1d8, Gjc3, Atosa, RP23-234F23.1, Sult1b1, Igfbp1, Tmem100

Down-regulated or lower (250):
Pip4k2b, Zfp7, Phldb2, Acacb, Tnfaip2, Plcxd2, Me1, Abca8a, St3gal6, Rmdn2, Cpeb4, Ralgds, Habp4, Ide, Bach2, 2900026A02Rik, Gpr146, Trmt9b, Abca1, Mtm1, Pax5, Apol9a, Gjb2, Msmo1, Fras1,
Tuba1b, Tmem64, Lrrc4c, H2-Q7, Gm4294, Cldn2, Vnn1, Tek, Nav2, Rai14, Prok1, Endod1, Tirap, Cldn1, Eef2k, Pik3ap1, Col3a1, Kbtbd8, 9030619P08Rik, Suv39h2, Lhfpl2, Nsdhl, Pctp, Ugt1a5, Nrp2,
Clstn3, Tubb2a, Hmgcs1, Zbtb33, Eepd1, Nxpe2, Adgrf1, Arhgap29, Gpam, Capn10, Dhrs3, Gm20775, Atrip, Lipe, Rcan2, Phf11b, GM13225, Madd, GM21962, Gimd1, Mecom, Mospd2, Plin2, Mvd, Serpina7,
Phldb1, Fads2, Acss2, Tgm1, Fmn1, Atl3, Samd9l, Dapk2, Stk38l, Slc28a1, Gas6, Als2, B3gnt2, Syne3, Cyp26b1, Zbtb12, Nrep, D630039A03Rik, Efnb1, Fads3, Adra1b, Gm7367, Rnd3, Pon3, Tnfsf10,
Acsl5, Inmt, Dclre1c, Ly6a, Acaa1b, Id2, Csf2rb, Ifi209, Clec14a, Dnaaf9, Sgms2, Dhcr7, Usp18, Tbc1d31, Idi1, Ugdh, Rnf186, Chsy3, Dtx4, Cpz, Paqr9, Nceh1, Phf19, Zfp955a, Tgm2,
Sh3bgrl2, Phlpp1, Cyb5b, Fdft1, Mogat1, Cdh5, Dennd2b, Synj2, Cd79a, Slc22a23, Serinc2, Anks4b, Hycc1, Erlin1, Lrp2bp, Gclc, Adh4, Gja5, AI464131, Cyp51, Stard4, Pstpip2, Gstm4, Cxadr, Exoc3l2,
Impa2, Gm14419, Ces1d, Hmgcr, Acly, Fabp1, Plaat3, Akap1, Golm2, Hsd17b7, Idh1, Sfrp1, Nr1d1, Aqp8, Arrdc3, Helz2, Kpna4, A1cf, Aldh3a2, S1pr1, Tlcd2, Ednrb, Lgals1, Anks6, Asap1,
Osgin1, Gas2l3, Bhlhe41, Cyp2c38, Paqr7, Ifi208, Sp100, Itpkb, Idi1-ps1, Srebf2, Hsdl2, Pla2g6, Fzd7, Zfp872, Klhl28, Ckap2l, Arhgef19, Gprin3, Enpep, Mroh2a, Gm10132, Slc25a30, Inhba, Pcdh18, Gm4952,
Pcsk9, Uba6, A430033K04Rik, Ccnd1, Keg1, Rdh11, Pank3, Sel1l3, Gm2004, Aacs, Fam89a, Egln3, Cenpe, Stat5a, Atxn7l1, Gm8941, Sorbs1, St6gal1, Rhou, Sqle, Daam1, Zfp773, Dab2ip, Zfp518a, Pakap,
Ccl24, Gdf6, Lipa, Acnat1, Proca1, Acat2, Nmt2, Meig1, Fasn, E2f8, Sc5d, Mme, Lss, Echdc1, Fdps, Msr1, Insig1, Hspa1b, Cxcl14, Hsph1, Tmem184b, Fam171a1, Depdc7, Slc23a2, Rnf24
